# BF-44-HD37_0.01uM

Organism: Homo sapiens
Source: Harmonizome dataset NIBR DRUG-seq U2OS MoA Box Gene Expression Profiles
Set type: drug perturbation
Association: gene-drug perturbation associations by differential expression of gene following drug perturbation
Measurement: gene expression by RNA-seq

Dose=0.01uM, 3-[5-[[5-(4-Chlorophenyl)-1,2,4-oxadiazol-3-yl]amino]-2-methylphenyl]-1,7-dimethyl-1,6-naphthyridin-2-one, Angiogenesis Inhibitors;KIT (C-KIT) Inhibitors;PDGFRalpha Inhibitors;PDGFRbeta Inhibitors targeting KIT, PDGFRA, PDGFRB (Novartis, 44200047)

Increased expression (27):
RPS21, FAU, RPL18, RPL37A, MRPL14, UBB, TPM2, RPL35, RPS3, LGALS1, NDUFAF8, RPS15, RPL8, PSMC3, C19orf33, DDTL, FOXP1, LAMTOR4, RPL38, NDUFA11, POLR2L, RPS5, ATP5MC1, ASL, ATOX1,
NDUFB10, TIMP1

Decreased expression (12):
PPP4R3B, RPL11, SPG21, ZNF346, CDPF1, TARDBP, NFKBIA, PHF20L1, PPRC1, ATXN2, ZSCAN29, MARCKSL1

Link: https://pubchem.ncbi.nlm.nih.gov/compound/44200047
